Organism: Homo sapiens
Source: Enrichr library LINCS L1000 Chem Pert Consensus Sigs
Set type: genes differentially expressed after treatment with a drug or compound
Resource: https://maayanlab.cloud/sigcom-lincs/#/Download

Up-regulated or higher (248):
ACAA1, ACKR3, ACLY, ADD3, ADIRF, ADM, AGAP1, AGR2, AHCY, AK4, AKAP12, ANXA10, ANXA5, AP1S1, APH1A, APLP1, APOA1, ARMCX3, ARPC4, ATP2A3, ATP2B2, ATP2C2, ATP5MC2, ATP5ME, ATP8B1,
AUTS2, BANF1, BCAS1, BEX1, BEX3, BRD2, C3AR1, C7, CA2, CADPS2, CAMP, CCNB1, CD83, CDC42, CDC42SE1, CDKN2C, CEACAM6, CFDP1, CHI3L1, CHL1, CILP, CITED2, CLC, CLGN, CNTNAP2,
COL1A2, COL21A1, COL3A1, COLEC11, CP, CPD, CRISP3, CSTA, CTNNB1, CTSG, CTSZ, CTTN, CXCL12, CXCL8, CYB5A, CYBA, CYP4B1, CYTL1, DAD1, DDR2, DEFA4, DHRS3, DKK1, DLD, DLK1,
DOCK9, DUSP2, DYNC1LI2, EFNB2, EIF2S3, EIF3G, EIF5A, ELANE, ENOPH1, ENPP1, ENPP2, ENPP4, EPCAM, ERAP1, ESR1, ESYT1, FA2H, FBXO21, FBXW12, FGFR3, FTH1, FUT8, GABRE, GAMT, GATM,
GJA1, GLDC, GLG1, GOLGA8A, GPC3, GPM6A, GPR37, GSTA1, GTF2H3, GZMB, HAUS2, HMGCS2, HNRNPA0, HNRNPH1, HNRNPL, HOMER1, HOXC6, HSBP1, HSPA5, HSPA8, HSPD1, IFRD2, IL20RA, INSIG1, INSR,
IQCK, IRX5, ITM2A, KCNJ2, KIF1A, KRT19, LAMA4, LGMN, LPAR1, LTBP1, LYZ, MAP7, MAPT, MARCKS, MATN2, MBP, MBTPS1, MECOM, MKNK2, MMP12, MPPED2, MS4A3, MSX1, NFATC3, NOTCH2NLA,
NQO1, NRN1, NUCKS1, NUTF2, OLFM1, OLFML3, OPHN1, PBX1, PCDH9, PDGFRA, PDP1, PDZD8, PEG3, PFDN6, PIP4K2A, PLEKHF2, PLOD2, PLP1, PPM1H, PPP3R1, PRG2, PRKCQ, PRKCSH, PROS1, PRR11,
PTCH1, PTGDS, PTGS2, PUF60, PVALB, RAB14, RBM39, RCN2, REEP1, RGS1, RGS4, RHOBTB3, RLF, RNASE1, ROBO1, RRS1, S100A9, S100B, S100P, SAR1A, SCAMP1, SCARB2, SCD5, SCGB2A1, SELENOP,
SERPINA1, SET, SGCE, SGK1, SIX1, SKAP2, SLC2A3, SLC38A1, SNAP25, SPAG6, SPRY2, SREBF1, SRPX2, SRSF3, SRSF6, STC2, STMN2, STOM, STT3A, STX1A, STXBP6, SYNJ2BP, SYT1, TBC1D8B, TCN1,
TESC, TF, TFRC, TMC5, TMEM14A, TMEM260, TMEM47, TMPRSS4, TP63, TPBG, TSPAN5, TWIST1, UCP2, USP7, WNT5A, WSB2, XPNPEP1, ZBTB10, ZBTB38, ZC2HC1A, ZNF160, ZNF721, ZNF91

Down-regulated or lower (245):
ADA, ADCY9, ADGRG1, AHCYL2, AIM2, AKR7A2, AKT1, AKT3, ALDH2, AMACR, AQP9, AREG, ARHGDIB, ASS1, ATP10D, BPGM, CA12, CAMK1, CAPN2, CASP10, CBR4, CCN3, CCND2, CCNJ, CCR2,
CD180, CD1D, CD37, CD55, CD86, CD93, CDA, CDC25B, CDC42EP3, CENPU, CES2, CHRDL1, CHST3, CLCA1, CLTB, COL9A2, COPS7A, COQ8A, CORO1A, CRNN, CRYAB, CX3CL1, CXCL13, CYTIP, DACH1,
DAPK1, DCT, DEGS1, DES, DESI1, DFFB, DHRS1, DNAJC12, DNTT, DSG1, DSTN, EIF1AY, ELK3, EMP1, ENO3, EPHB2, FABP7, FAM117A, FASTKD5, FHL1, FKBP11, FLT3, FOSL2, FRY, GALNT14,
GAS6, GNAI1, GPRC5A, GPX1, GPX3, GSTP1, GSTT1, HERC1, HERC5, HMGCS1, HOPX, HTATIP2, ID4, IFI44, IFI44L, IFIT3, IL15RA, IL1RN, IL6R, IMPA2, INAVA, INHBA, INPP5A, IRAK1, IRF8,
IRS2, ISG20, ITGA3, ITGB2, ITIH5, JCHAIN, KCNN2, KCTD5, KDM5D, KLC1, KLF11, KLHDC2, KLK10, KLK11, KLK13, KLK5, KRT1, KRT14, KRT15, KRT6A, KRT6B, LAMC2, LAMP3, LAT2, LMO3,
LMOD1, LPAR6, LPL, LTF, LY86, LYST, MAOA, MAOB, MBOAT7, MELK, MFGE8, MGLL, MGP, MICAL2, MIS18BP1, MMP7, MSLN, MSN, MX1, MZB1, NAPA, NAV2, NBL1, NETO2, NFKBIB,
NPY1R, NVL, OAS1, OSBPL8, PACSIN2, PCOLCE2, PDGFC, PDZK1IP1, PIEZO1, PIK3C2A, PINK1, PKIG, PKN2, PKP1, PLAA, PLXNB2, PNOC, POLG2, POSTN, POU2AF1, PROM1, PTBP2, RARRES2, RBKS, RBM34,
RBM47, REG1A, REG1B, REG3A, RFTN1, RHCG, RHOB, RNASE6, RNF144A, RNF44, RPS4Y1, RRAD, RTN4, RUNX3, RXRA, SASH3, SCGB2A2, SCNN1A, SEMA4D, SERPINB2, SFRP1, SLC47A1, SLURP1, SNX10, SPARC,
SPOCK2, SPON1, SPON2, SS18L1, STK26, STK38L, STX3, STXBP3, SUMO3, SYNM, TAOK3, TBX2, TCTA, TGFBR3, TGM2, TGM3, THBS3, TJP2, TLK2, TMEM158, TNFAIP1, TNFRSF17, TNFRSF1A, TNFSF10, TNIP1,
TNS1, TP53I3, TPSAB1, TRAPPC11, TRAPPC3, TRIB2, TRIM22, TRIM29, TRIM37, TXNDC9, TYMP, UGT2B17, VDR, VGLL4, WASHC4, WBP2, WNK1, ZBED1, ZBED2, ZNF185

Set: Tiletamine
